BRD-K84987553_-666_MCF7_6.0_h_10.0_um
Homo sapiens, Harmonizome dataset LINCS L1000 CMAP Signatures of Differentially Expressed Genes for Small Molecules

Set type: small molecule perturbation
Association: gene-small molecule associations by differential expression of gene following small molecule perturbation
Measurement: gene expression by L1000 assay

Increased expression (47):
- 1060P11.3
- ABCB6 (ATP binding cassette subfamily B member 6 (LAN blood group))
- ABHD4 (abhydrolase domain containing 4, N-acyl phospholipase B)
- ADCY7 (adenylate cyclase 7)
- AKR1C1 (aldo-keto reductase family 1 member C1)
- AKR1C2 (aldo-keto reductase family 1 member C2)
- ALDH3A1 (aldehyde dehydrogenase 3 family member A1)
- BLVRB (biliverdin reductase B)
- C6orf62 (chromosome 6 open reading frame 62)
- CXCL8 (C-X-C motif chemokine ligand 8)
- DDX3Y (DEAD-box helicase 3 Y-linked)
- DENND1B (DENN domain containing 1B)
- DUSP5 (dual specificity phosphatase 5)
- EFEMP1 (EGF-like fibulin extracellular matrix protein 1)
- EGFR (epidermal growth factor receptor)
- EPHX1 (epoxide hydrolase 1)
- FOLR1 (folate receptor alpha)
- FOSL1 (FOS like 1, AP-1 transcription factor subunit)
- G6PD (glucose-6-phosphate dehydrogenase)
- GCLM (glutamate-cysteine ligase modifier subunit)
- GDF15 (growth differentiation factor 15)
- HMOX1 (heme oxygenase 1)
- HSPA1A (heat shock protein family A (Hsp70) member 1A)
- IL1R2 (interleukin 1 receptor type 2)
- IMPA2 (inositol monophosphatase 2)
- IRS2 (insulin receptor substrate 2)
- LIMCH1 (LIM and calponin homology domains 1)
- ME1 (malic enzyme 1)
- NIBAN1 (niban apoptosis regulator 1)
- NQO1 (NAD(P)H quinone dehydrogenase 1)
- P3H2 (prolyl 3-hydroxylase 2)
- PDLIM4 (PDZ and LIM domain 4)
- PGD (phosphogluconate dehydrogenase)
- PIR (pirin)
- PRAME (PRAME nuclear receptor transcriptional regulator)
- S100A2 (S100 calcium binding protein A2)
- SERPINH1 (serpin family H member 1)
- SLC27A3 (solute carrier family 27 member 3)
- SLC48A1 (solute carrier family 48 member 1)
- SLC7A11 (solute carrier family 7 member 11)
- SPINK2 (serine peptidase inhibitor Kazal type 2)
- TRIB3 (tribbles pseudokinase 3)
- TRIM16 (tripartite motif containing 16)
- TSKU (tsukushi, small leucine rich proteoglycan)
- TXNRD1 (thioredoxin reductase 1)
- UCHL1 (ubiquitin C-terminal hydrolase L1)
- WNT5A (Wnt family member 5A)

Decreased expression (23):
- ADIRF (adipogenesis regulatory factor)
- ARG1 (arginase 1)
- ATP2A3 (ATPase sarcoplasmic/endoplasmic reticulum Ca2+ transporting 3)
- BTG2 (BTG anti-proliferation factor 2)
- CCNG1 (cyclin G1)
- CD24 (CD24 molecule)
- CHGB (chromogranin B)
- CPE (carboxypeptidase E)
- EFHD1 (EF-hand domain family member D1)
- GNAS (GNAS complex locus)
- H1-0 (H1.0 linker histone)
- MARCKS (myristoylated alanine rich protein kinase C substrate)
- MFAP5 (microfibril associated protein 5)
- MS4A3 (membrane spanning 4-domains A3)
- RAD51C (RAD51 paralog C)
- RFX5 (regulatory factor X5)
- RGS5 (regulator of G protein signaling 5)
- S100P (S100 calcium binding protein P)
- SCD (stearoyl-CoA desaturase)
- SPINK1 (serine peptidase inhibitor Kazal type 1)
- SRC (SRC proto-oncogene, non-receptor tyrosine kinase)
- TCN1 (transcobalamin 1)
- ZNF423 (zinc finger protein 423)
